Organism: Homo sapiens
Source: CytoSig, expression response to cytokine treatment

Most responsive genes, best first:
Up: COL10A1, CXCR4, PAK3, EGR2, LMCD1, AQP1, EDN1, LEF1, CEMIP, HBEGF, LANCL2, PLXDC2, PTGS2, IER3, NINJ2, PELI2, HIVEP1, KSR1, ARHGAP32, COL4A4, IGSF3, FILIP1L, XYLT1, SOX4, MN1, LHFPL2, CHST11, IVNS1ABP, RNF121, ABCA1, PIK3C2B, CDKN2B, APAF1, SMG9, ABHD4, PARN, WNK1, IL1RAP, TMCC2, GPR68, PRDM1, GADD45B, IRF7, RASSF2, DSE, SCG5, BCOR, TSPYL4, GMIP, BMPR2, THUMPD2, ADTRP, ADAM12, JUNB, OXCT1, PXDC1, KLHL24, WWP2, IGF1R, NPTX1, CELSR2, DCLK2, LAPTM5, RAG1, PFKFB3, ZNF281, PRPS1, MICAL2, THBS1, FSTL3, POMT2, ATXN1, TSPAN13, LUZP1, ITGA2, CHAC1, ULK1, DLK2, APBB2, RARA, THEMIS2, STK38L, SLC2A1, DAPK2, BICD1, SGPL1, SIK2, PDGFRB, ATP8B2, GLS, RAB3B, LBH, FGD6, KLHL26, MBP, NCBP3, ATP13A2, CHN1, SSH1, IQCK, EGR1, CDYL, SMIM14, TNRC6B, PTPRJ, ARL4A, TNK2, MAP3K4, CHIC2, VASH1, PRKAB2, SPTLC2, PHLDA2, ZNF264, NR4A2, CRISPLD2, ATF7, RNF19B, AFF1, TES, PIM1, CAMK2G, FBXW7, SERPINE2, POU2F1, EFNA4, CDKN2C, TMCC1, RAB30, MAMLD1, PORCN, PPFIA1, UBL3, MTMR3, HIC1, CBFA2T2, HPS5, IGFBP3, NCOA3, LDB1, ANKH, OSGIN2, UBE4B, MAP1B, PEAK1, KIAA0355, FRS2, AGAP1, FCHSD2, RWDD2A, TAGLN2, DIXDC1, RGS16, ZNF609, MFSD12, MXRA8, ABLIM1, POLD4, KDELR3, PLXNA3, ZBTB44, SMURF1, CLTCL1, N4BP1, SSBP3, DLG3, MCM9, ZFAND5, HIVEP3, ZBTB10, CREB3L1, BPGM, KDM4C, RRAS, LMTK2, CBLB, PAPOLG, ZBTB40, SPEN, ZFHX3, KDM7A, SKI, NFAT5, PSD3, HIC2, SOBP, KIAA0930, MECOM, MFSD6, ALAD, RASA1, PHACTR4, ZNF175, DENND5B, TCF20, ZZEF1, ACOX3, ZCCHC14, AAK1, SS18, MAP7D1, SC5D, SFPQ, THBS3, RBM38, HECA, CASP8, ZNF85, EIF2AK3, AGO4, FAM214B, LRIG1, CD9, IQSEC1, CCDC93, MATN3, GSR, YPEL1, RNF41, TBPL1, DRAM1, CPT1A, ITPR1, IRF2, ZKSCAN3, PRKCA, AKT3, MAFG, FNBP1L, KHNYN, PHF20, ATG16L1, TK2, ZNF248, CRIP2, SIRPA, CIB1, AUNIP, WDFY3, AFAP1, NRBF2, PDGFA, FAM131B, FAM118A, PGM3, JADE1, PPP2R3A, ENC1, PML, CRLF1, MEGF9, TRIB2, ID3, PDLIM7, ANKLE2, EP300, DPY19L1, SOWAHC, MAFK, CAMSAP1, CAPN7, ASF1A, ALDH2, MYO19, AGRN, RGL1, INPPL1, EDEM1, WDR37, TRIM23, TGIF1, SLC16A4, ZC2HC1A, STX3, OSBPL2, C12orf49
Down: GADD45G, DPF3, HLF, ANK1, PLPP3, CLCN5, KCNQ4, DUSP4, CCDC102B, GPSM2, HTR2B, DUSP5, AKAP9, MAP3K5, RAB11FIP1, REPS2, IMPG2, FGFR4, ARL4D, MTSS1, ANKRD36B, KLHL29, CKB, JAG2, KIF20B, EEA1, LGALSL, LZTS1, PPL, ADORA2B, KIF14, TOP2A, LRRC8B, CELSR1, DEPTOR, GIPC2, MKI67, TRAF4, ZNF91, ITIH4, ASAP1, TGFB3, UNC119, MSRB1, SSX2IP, SCRG1, UGCG, ANKRD12, LRRC8D, FOSL1, GINS2, RRS1, CENPA, IFFO1, CDC25B, TIMM8A, TBL1X, COA7, DNAJA4, PDE4DIP, ZNF280B, FAM216A, RAB6B, METTL7A, FYN, ZNF239, AVPI1, NDC80, ATRX, ALDH3B1, LMO7, ELOVL6, DBNDD1, PHLPP1, TNFAIP2, CEP162, POR, ERBB3, IFIT5, TUBG1, COG2, LPCAT4, GPX3, CCDC85B, MRPL12, ATP2B1, PPIF, IL1R1, PTCD2, APOC1, LRP5, POLR1E, TNFAIP8, PDE7B, PYGM, PAK1, PVR, RAD50, TRIP11, MPI, ODC1, MDM4, ENDOG, SLC38A6, BCL2L1, CEP295, EFHD2, ZFP36, TRIB3, TMEM53, CAPN5, RORA, SCN3A, ISOC1, BRIX1, GEM, PSMG1, QPRT, HSF1, CDCA3, DPP4, TSEN2, PIBF1, EDC4, METTL1, DLEU1, JARID2, PTGER2, NETO2, PDSS1, MPP6, PMS1, SH3GL1, DEXI, SLC20A2, TPD52L1, NET1, BCKDK, MIOS, PRPS2, ETV1, PTGER4, POLR1C, ING2, DUSP1, NAMPT, EIF5B, CDKN3, C1GALT1, CCNE2, OFD1, VAMP5, GOLGA4, WDR12, FOXM1, ZMAT5, NDUFAF4, SPHK2, NUP93, CES2, SYTL2, TUB, GEMIN4, DNAJB4, MRPL34, TRMT61A, EIF4EBP1, FOXRED2, RIF1, ARHGAP6, IMP3, KTN1, WDR43, SCAPER, UQCC1, TUBA4A, CDC20, STK17B, ACADSB, MMACHC, FAM13A, BYSL, PLA2G4C, RBL1, NIP7, ARHGEF2, IFIT3, MRPS12, DEPDC1, PHIP, PNO1, BID, SDHAF3, UTP18, RNF6, TCEAL1, C1orf109, NSMCE4A, PPA2, HSD17B8, PLCXD1, CCNB2, CCDC88A, GRPEL1, ARMCX4, PPM1F, ARL4C, SRSF10, DLGAP5, ATXN7L1, MIPEP, WARS2, EXOSC2, RAB11FIP3, TIMM22, DUSP10, SPR, RCHY1, CD82, GRAMD4, AMD1, MRPL17, DBF4, POLR3G

Cytokine: GDF11